# NR1H3 knockdown 96h A549

Organism: Homo sapiens
Source: Enrichr library L1000 Kinase and GPCR Perturbations
Set type: genes differentially expressed after knockdown, knockout, mutation or overexpression of the named gene
Resource: https://clue.io/

Up-regulated or higher (300):
ACTG1, AFG2B, AGRP, AIM2, AKAP3, ALDH1A2, ALDOC, ALKBH1, ALMS1, ALOX15, ANKFY1, ANKRD34C, ANXA10, ANXA2P1, AOC2, AOC4P, APBB1IP, APIP, APOL1, ARHGEF15, ARHGEF40, ARMC8, ARSF, ART1, BBS7,
BCO1, BET1, BET1L, BLZF1, BST1, BTC, BTF3, BZW2, C1orf54, C5AR2, CAB39L, CABP5, CALM2, CALU, CAT, CCDC170, CCDC33, CCDC71, CCT8, CD19, CD248, CDC25C, CDKL1, CEP131, CEP152,
CHAT, CHMP5, CHRNA6, CHRNB3, CLCNKB, CLDN15, CLOCK, CNGB3, CNKSR2, CRX, CSNK1D, CUZD1, CYC1, DAAM1, DAPP1, DCHS2, DHX58, DIP2A, DMC1, DMPK, DNAH3, DNAI1, DRC11, DRICH1, DYNC2I1,
DYNC2LI1, EFCAB6, EIF5B, ELP6, FABP6, FAM168B, FAM224A, FAM76A, FBN1, FGF2, FGF22, FKBP1A, FLJ20712, FOXP3, FRMPD4, FSTL4, FYN, FZD8, GABRG2, GAD2, GALR1, GAPDH, GEMIN7, GFRA1, GJA9,
GPR50, GPR85, GPX5, GREB1L, GRIA3, GRIK3, GRM7, GUCA1A, GUCY2D, H2AC15, H2BC3, H3C6, H4C1, H4C13, HDC, HEXA-AS1, HK1, HNRNPC, HP, HRH4, HYAL4, IFNA6, IFNA7, IFRD1, IFT25,
IGFBP7, IL15RA, IL17B, IRF2BP1, KIAA0485, KIF2A, KLHL29, KRT32, KRT33B, LARP7, LDLR, LETMD1, LIM2, LIMS3, LINC00260, LINC00342, LINC02249, LOC100130331, LOC157562, LOC390940, LOC647070, LPAR4, LRRC19, LY6G6E, MAGEC1,
MAL, MAML3, MATN1, MMD, MOGAT2, MORC3, MSH4, MTMR8, MYH1, MZT2B, NAP1L2, NCKAP1, NCKIPSD, NF2, NHERF4, NME8, NOX3, NPFFR1, NPY2R, NR3C2, NRSN2, NSUN7, OCLM, OMG, OR2F2,
OR2H2, OR2J3, OR3A1, OR6A2, OR7C1, P2RY4, PARP4, PCDH11X, PCDH11Y, PCNX4, PDE12, PEX5L, PGR, PID1, PITX2, PJA1, PLA2G2E, PLPPR4, PNLIPRP2, PNMT, POGLUT1, POT1, PPY2P, PRAMEF11, PRDM10,
PRKACB, PRKD1, PRMT8, PRNP, PRR3, PRY, PSG3, PSG6, PSMA6, PSMB7, QTGAL, RAB33A, RAB3GAP1, RAB40C, RBM26, RDH8, REN, RFC1, RFPL1S, RIOK3, RNF170, RNF32, RPA4, RPE, RPL13,
RPL24, RPL28, RPL3, RPL35A, RPL7, RPL7A, RPS2P45, RPS3A, RPS6, RPS8, SAP30BP, SCFD1, SCIN, SEC14L4, SEC24C, SEPTIN2, SIM1, SLC16A8, SLC31A1, SLC6A9, SMC6, SMCP, SMIM2, SNAI1, SNX5,
SOX1, SOX17, SPA17, ST3GAL1, STYK1, SUN1, SYN3, TAOK1, TAS2R7, TBX6, TEFM, TGFB2, THOC5, TMEM151B, TMEM161A, TNNI3K, TPI1, TRIB3, TRPC7, TRPM4, TSPAN2, TUB, TXNIP, TXNL4B, UBQLN4,
UNC13A, UPF1, URI1, USB1, VPS37A, VPS53, VSX1, WDR45B, WNT2B, WSCD2, XPNPEP1, YIPF4, YY2, ZBED4, ZC3H7B, ZFHX2, ZMAT5, ZNF160, ZNF205-AS1, ZNF214, ZNF287, ZNF362, ZNF471, ZNF500, ZNF721

Down-regulated or lower (300):
PEX16, NAP1L4, CSNK1G1, TMEM127, RNPEP, AP5Z1, ROS1, LUM, PSMD7, SPAG5, DYNC1LI2, ANAPC2, MRPL41, GRAMD4, VN1R1, TRIM62, OXT, METTL13, LRFN3, CBARP, PRKD2, ELN, SLC9A1, NUP160, AUNIP,
RASGRP2, ANTXR1, RAB11B, GCNT4, PDE6A, HCFC1, IHH, DSPP, PKP3, OSBPL2, PNMA2, INTS14, NT5DC2, IFI30, ALKBH4, TRAIP, MUC1, KARS1, SLC25A30, ITGB5, TCL6, CYP20A1, LMO1, OAZ3, UCP2,
ASTE1, MAP1S, MAPRE3, RABGGTA, PNO1, STEEP1, BCL11B, ZGPAT, SLC6A16, ZBTB14, SPRING1, SLC24A1, CCSER2, ZNF358, CDK9, MAP4K2, SLC9A7, POM121, SYDE1, CA5B, FMO5, SHBG, ZNF506, ADAMDEC1, H1-4,
LOC441601, PIK3C3, TDRD3, KCNK10, RFX2, BMP1, SCNN1G, CDSN, KDM4D, DCAF15, MPHOSPH10, SIRT5, TBC1D13, SETD6, BAP1, GINS3, SUZ12, TEX261, ZNF813, BTK, TIMCC, KLF5, ZNF768, CPS1-IT1, CPT1A,
CRTC1, ELAC1, CASP6, SNRNP35, CRYBB3, NFX1, TOP3A, SAA3P, GK2, TIMM22, NUDT13, PSMB6, THOC1, CYTH1, PCYOX1, ETV6, XAF1, HMCES, GBA1LP, NPEPL1, SLCO1B1, EIF4G2, ACADS, NAA60, ZNF155,
GSTM2, ESRP2, RABIF, SETD4, MEX3D, TRAFD1, RSF1, SAGE1, CST8, TAF6L, ZNF613, LFNG, STAT2, G6PD, DDX28, GOSR2, INAVA, PSMC1, STYXL1, INTS7, SLC35E3, ZFP36, PDE11A, SIGLEC8, ETV2,
KDM8, TNRC6B, FBXW4, EXOC2, ERBB3, KCTD17, MGMT, HIPK1, BORCS8, CDHR2, LMO7, ELK4, SORT1, LEF1, NDRG3, NDUFAF7, CNNM3, C1orf159, MOSPD3, FAM66D, SMURF1, FBXL2, SLC11A2, HYDIN, LPCAT4,
WFS1, WNT8B, SMG6, TMEM185B, APTX, SAFB2, ST7L, POMC, TP53TG5, PLIN2, CIC, SLC35F5, SZT2, GRTP1, HMGN3, TRAK2, CENPO, LHX5, LRRC14, CLIP2, CD37, DNM2, UNC13B, PCBP3, PACS2,
BBLN, VPS33A, PFKM, CIZ1, KIFC1, PLCG1, VPS50, FBXO41, CNNM2, GRK3, TYMS, WDR18, TRIM48, LOC92249, RNF122, CAMTA2, NUP107, BRD7P3, SPN, VHL, GSTCD, MYO1F, NCLN, TROAP, KIR3DX1,
FCAR, RBM4B, ARFRP1, SPOUT1, GFI1, LEPROTL1, MAP2K6, THAP10, RIBC2, ELF3, TWF2, MANBA, RNF115, ICA1, ARAF, HYI, MUS81, RBM12B-AS1, BAG6, TRAM2, RFX3, EDN2, PPP2R5A, ZNF142, F12,
CELSR3, H2BC10, ASB4, ATG13, SLC17A5, FANCC, TCP10L3, DUX4L8, EMSY, UBOX5, FEN1, HMGA1, STK17B, DRD4, IGF2-AS, DYRK1B, KPNA3, PTPN6, ATF6B, ABI2, SASH3, EZH1, GTF3C2, CIAPIN1, RPS6KB2,
TUBG1, MST1L, FKBP8, XRCC6, COPG1, CSRP1, SLC68A1, NAE1, ENG, EXTL3, EGFL7, MS4A5, PEX10, CTDP1, TSSC4, GHR, C2orf72, ITSN2, DCAKD, IBA57, BFSP1, ADAMTSL2, BRWD1, FZR1, LOC254896
